Organism: Homo sapiens
Source: KEA3, L1000FWD kinase drug targets library
Content: genes that change under drugs that target the kinase (L1000)

Genes (469):
TFPI2, CYB5A, ITM2A, IFT57, ETV5, WLS, TAGLN, IPO13, MKKS, TAF10, TESC, POLD4, CSRP2, HACD3, ABLIM1, CALB1, MATN2, SP110, MEIS2, FKBP11, HSPB8, COPS6, PELI2, IGFBP3, INHBA,
ELOVL5, MRPS16, RAC2, CYP4F8, SRPK2, PRDX2, SCEL, VCL, ARHGEF3, BNIP3, C4BPB, TNFRSF21, IL1R2, EIF5, MLLT11, BCL7B, UPK1B, MX2, IFI6, TTC3, VPS37C, RAI14, NAV3, DKK1, LUM,
CDC42, GALNT12, COL6A1, CD163, NPC2, TPD52L1, PRSS2, NDRG1, PIN1, KLF2, MAPT, PLOD2, HOMER1, CTSH, HSPB1, OLFM1, NUPR1, DEPTOR, DCT, DUSP3, LRRC17, PDLIM3, AKT3, SLC25A4, LIMS1,
MSX2, CLEC2B, LSM2, PSMF1, CPNE3, CUTA, SPINK2, SCPEP1, CTSK, ZYX, CELSR2, CAVIN3, ATP6V0E2, JAK1, MAGEA3, ALDH3B1, NHERF1, MX1, CAST, RAP1GDS1, MLPH, SHC1, POLR2I, IFITM2, EPHX1,
COBLL1, LPAR1, CAP1, GNB2, SPOCK1, YBX3, PIP, TPM1, AHNAK, GAPDH, CDS2, TYRP1, DNAJB2, COL6A3, UCP2, COL4A1, ABCA3, MEGF9, ATF3, SKAP2, AAMP, PLPP3, FAM3C, SLC16A6, AGR2,
DCLK1, CXADR, BGN, BCAT1, ICAM1, MREG, PTTG1, BTG3, UFM1, BST2, OGN, TOM1L1, DNTT, CST6, FILIP1L, SNRPB, FBLN1, LIG1, BRD2, GNG11, NTRK2, TRAF1, BEX1, SH3BP4, APRT,
SLC22A4, EGR3, ASNS, POSTN, TFF3, SCP2, CHST2, PAM, MTCH1, COMP, RETREG2, FOSL1, SELL, ID3, DLK1, LIF, FYN, CRABP2, DSTN, GULP1, GPM6B, NT5E, MTSS1, EFNA1, FABP5,
EGF, MT1M, TAGLN2, AHCY, VCAN, MCF2L, XCL1, TBC1D9, XAF1, STMN2, ITGB1BP1, CAPG, SPON2, CYTL1, PAEP, KAT2B, SET, TLE1, VAMP7, MYL9, ITGA6, SMARCA1, CPA3, PTGDS, LTB,
TMEM14A, GPC3, HAL, OSBPL9, NT5DC2, NXT2, EPN2, CDC20, NNMT, ANXA2P2, SNX7, SCGB2A2, HMOX1, PPIC, TPD52, KCNE4, CXCL1, ANKRD10, EZR, PLEKHA1, SELENBP1, DUSP6, PIAS1, ANXA6, VAMP4,
ADAMTS5, TMEM100, PCDH9, VPS35, KLF4, FGFR3, MAGEA6, MSX1, TNS1, TRIM2, IGL, CXCL14, DLD, RAB38, TUBA4A, HACD2, ARMCX3, IRS2, MICAL2, RAB31, KIF2C, STATH, ADD3, TUFT1, S100P,
PSENEN, CST3, APOBEC3B, BLNK, MOXD1, GPC1, CYP24A1, SRGN, TCEAL9, SPEN, COL15A1, HCFC1R1, ARL4C, HCLS1, PLEKHF2, FBN1, TMEM109, LRRFIP1, CES1, DIRAS3, CXCL9, CEBPA, AZGP1, CCND2, NOTCH2,
VAT1, S100A10, SCML1, SORD, VCAM1, A2M, JUND, DUSP4, MAGEA12, ETV1, HLA-DQB1, GSTK1, DPT, LGALS8, DDAH2, PECAM1, ARPC1A, BANK1, CDC42SE1, BBOX1, MXRA7, FHL1, CCL5, HEY1, MZT2A,
NPAS2, SDC2, CERS4, DCPS, DCN, QPCT, DLC1, AZIN1, SNAI2, SPTSSA, ARID5B, WARS1, SULF1, PBX3, GRB10, ADO, RBBP8, ENAH, SRPX, CDK2AP1, ANXA1, EPB41L2, GBP1, MTUS1, SPRY1,
DST, ENOSF1, TPD52L2, TPSAB1, NXT1, PDE2A, MYO6, STK25, FBXL7, ADIPOQ, PON3, TNFAIP2, MUC5B, JUN, CDKN1B, NFATC3, COL4A3, NSG1, MYH11, EML3, PSIP1, ZNF451, TMEM38B, CYCS, INSIG2,
THBS1, CD99, MUC7, DNAJC12, CIT, CDC25B, CDO1, ACAT2, HPGD, HBE1, SPRY4, FCGR1BP, EFEMP1, ITGB5, TKT, ALDH1A3, TP53TG1, PLTP, CXCL8, MLANA, CYP1B1, IGFBP5, FOSB, TFF1, PGLS,
DNAJB1, PODXL, SPRY2, FAP, CD24, SPTLC2, ESYT1, KLK5, C1QTNF3, COL4A2, GABRA5, NEFM, MGLL, HLA-B, CLU, CD8A, FMO5, MYO1D, ANO1, PDGFRA, GLIPR1, CST1, AKT1, ARPP19, SYK,
ERO1A, ISG15, PCCB, GBA3, MAP4K4, REEP1, NIBAN1, PHLDA1, COL3A1, TLR4, NEFH, CLDN10, CLC, PTGER4, VSIG4, RIMS3, TPSB2, ACP5, ELF3, FN1, RETREG1, EGR1, GNB5, TATDN2, MSMO1,
RNF144A, DOCK4, RPL31, PRAME, RBMS1, IGFBP1, TMEM47, SEC14L1, TGM2, HERC5, FOLR1, TJP2, ADAM17, SELENOP, MCTP2, MAPRE2, MARCKS, LOXL1, TMEM255A, PLK2, BCL2, CSNK2A1, SERPINB2, EGR2, LTF,
SLC5A3, RAB29, ANXA2, CD55, SPAG16, PBXIP1, TSPAN4, FAM169A, IFIT1, DIO2, BCHE, VPS16, GDF15, TRIB2, PMEL, CA12, SC5D, ANXA3, TUBB6

Set: MAP2K1.MAP2K2 CPC014 NPC 24H:BRD-K89014967-001-01-9:10
